CCND1 KD human GSE48989 sample 2207
Homo sapiens, Enrichr library Gene Perturbations from GEO

Study: GSE48989
Set type: genes differentially expressed after knockdown, knockout, mutation or overexpression of the named gene
Resource: http://www.ncbi.nlm.nih.gov/geo/

Up-regulated or higher (322):
ABCC12, ACTG2, ADCK1, ADPRH, AFF3, AGAP2, ALDH5A1, ALPK1, ANKRD1, ANKRD24, ANKRD55, ANXA2P1, ANXA3, APBB1IP, APOH, APOL3, ARHGAP17, ARHGAP42, ARMCX1, ARSK, ASB8, ASIP, ATP6V1A, BANK1, BRMS1,
BST2, BTG1, BTN2A1, BTN3A1, BTN3A2, C4orf33, CALCR, CASP7, CCDC148, CCDC32, CCDC92, CCL5, CCN1, CCN2, CD74, CD9, CDH26, CDH3, CDKN2B, CEP85L, CFAP65, CLCN6, CLDN1, CLIC3, CMPK2,
COL10A1, COL12A1, COX6B2, CPEB2, CTBP2, CXCL12, CYP2C8, DBN1, DDX60L, DGCR6L, DIO2, DKFZP779L1853, DPY19L2P4, DTWD2, DUSP1, DYNLRB2, EDN1, EFEMP1, EHHADH, ELAVL3, ELOVL2, EMC1, ENC1, ENTREP1, EPHX1,
ETFB, FAM149A, FBXL2, FBXO32, FEM1A, FEZ1, FGD3, FILIP1L, FKBP7, FLJ31715, FYN, GBP3, GEM, GIMAP2, GLYATL2, GNB5, GRN, GSTK1, GUCY1A1, H1-6, H2BC26, H2BP1, H3C10, HARBI1, HCG4,
HCP5, HDGFL2, HERC5, HERC6, HGD, HLA-A, HLA-B, HLA-C, HLA-DRA, HLA-E, HLA-F, HLA-G, HLA-H, HLA-J, HLA-L, HOXC4, HSPA1A, HSPB8, HTR1E, ID3, IFI27, IFI35, IFI44L, IFI6, IFIT1,
IFIT2, IFIT3, IFNB1, IFNGR2, IFNL1, IFT52, IL15, IL18, INA, IPO13, KCNE3, KCNH8, KCNJ9, KISS1, KLF16, KLF6, KLRK1, KRTAP3-1, L1CAM, LAMB1, LAMC2, LAMP3, LGALS3BP, LGI2, LINC00052,
LINC00268, LINC02694, LMO3, LOC100127972, LOC100506557, LOC728138, LPCAT1, LRATD1, LRP3, LRRK2, MACROD1, MAFB, MAGEB18, MAN1C1, MAP2, MIR135A2, MIR196A2, MLKL, MMP17, MS4A15, MTG2, MX1, MX2, NAALADL2, NCKAP5,
NEIL1, NFS1, NINJ1, NOX3, NPFFR1, NPY1R, NT5E, NTRK3, NUCB1, NXPE4, OAS1, OAS2, OR10J1, P2RX4, P3H1, PALLD, PAPSS2, PARP11, PARP14, PCDHB17P, PCDHB4, PCED1A, PDE2A, PGM2L1, PGR,
PHLDB2, PIP5K1B, PITHD1, PKD2L1, PKP3, PLAAT4, PLAC1, PLEKHS1, PLPP2, PLSCR1, POLR3D, POMT2, PORCN, POT1-AS1, PPDPF, PPP4C, PPT2-EGFL8, PRR22, PSG5, PSG9, PSMB8, PSMB9, PTF1A, RAB3GAP2, RASGRP1,
RGS14, RIGI, RNU5F-1, RPAP1, RPPH1, RPS6KA6, RPS6KC1, RRP12, RRP36, RSAD2, RSPH1, RTL5, S100A8, SAMD9, SAMD9L, SARM1, SART1, SAT2, SCAND3, SEPTIN6, SHFL, SHMT2, SIM1, SLC1A3, SLC25A12,
SLC38A10, SLC4A10, SLC7A7, SNAI2, SNORA58, SNORD115-43, SNORD13P1, SP100, SPATA45, SPRYD4, STARD10, STAT1, STAT2, STPG1, STRIP1, STX12, SULF1, SYCP2L, TAP1, TBC1D19, TBX3, TCIM, TCTA, TECPR2, TEKT3,
TGFB2, TGFB3, THBD, THSD7B, TMEM177, TMEM216, TMEM219, TMEM255B, TMEM267, TMEM43, TP63, TPK1, TRANK1, TREML4, TRIM16L, TRIM56, TSEN54, TSPYL2, TTPAL, TUBA1A, TUFT1, UBD, UBE2L6, UBE2Z, UGT1A10,
UQCC1, USP17L6P, USP18, USP35, USP49, UST, UTS2B, VASP, VAT1, VEPH1, VGLL3, VPS28, WLS, XAF1, YIF1A, ZBTB26, ZDHHC23, ZNF350, ZNF45, ZNF574, ZNFX1, ZYX

Down-regulated or lower (278):
SLC15A1, PTPRE, DNAH8, AKAP14, PPP4R4, PPFIA4, ACRV1, CES1, HDIP1, SOAT2, CBX7, TEKT2, BNIP5, ZCCHC13, GAREM1, IGHV5-78, MCMDC2, SKIDA1, SLC7A3, SYCE2, RDM1, LOC100128288, ADGRV1, HSD17B3, LOXL4,
C15orf32, SLC30A3, SERPING1, SEPT5-GP1BB, PRXL2C, ARHGAP19, KRT71, RAD51B, OR10H3, THAP9, GP5, TMPPE, MUC17, SCP2D1, LDB2, KLHDC8B, OR51Q1, KCNJ2, RETN, OR4F13P, AKAP7, OVOS2P, SCARNA6, PDK1, ARHGEF28,
NIBAN1, CRISPLD2, DCAF8L1, IL11, AADACL2, GADL1, DCX, LDLRAD4, ACBD7, RAC2, NLRP9, CREB5, LIPG, OR6V1, MUC3A, KLK14, PPCDC, ZBBX, CDNF, MIR206, SLC24A2, CA5B, CA9, ALDH16A1, LINC02899,
PSKH2, ITGA7, PCOLCE2, FAM194C, RPS4Y1, SLC13A2, LRRC70, HRH2, FMO9P, PDK4, MSMB, MCTP2, FAM186B, PRELID2, POC1A, GRM7, TRIM36, UMODL1-AS1, RTTN, ACTN3, FUT2, SLC51B, NRGN, EXPH5, SCAI,
GARRE1, NTSR1, IL17REL, KRTAP4-11, CCDC68, SNORA2B, GLIS1, FAM222A-AS1, LINC01555, ZP2, NUDT8, SMAD7, SSC4D, CIITA, HCK, NUP62CL, TEX264, CCDC149, SNORD38B, WDR17, TEX26, IGLON5, IL34, DDX51, SRGAP3,
ANK1, ZNF256, ATG4C, RPL13P5, SPRY1, TMEM218, MATK, ARAFP2, ALDOC, B3GNT1, TEX36, ZNRF4, MOCS1, FNDC9, STPG3, TTN, OR14I1, LINC00544, ZNF865, PAGE1, NDRG2, GABARAPL3, MYT1L, DEFB121, RPH3AL,
OPN1SW, TTC28, APOBEC3B, TNK2, ZIM2, SLC22A25, CHRM3, CRAT, SNORD42A, PDE6B, CCR5, ARHGEF10, CXCR4, SNORD103B, FMO3, NFASC, SIGLECL1, HKDC1, RORC, GABRA1, CCDC73, ITGB7, CCDC134, GRIN2C, EEF1AKMT1,
YPEL1, GRIK1-AS1, LAT2, DGCR11, CSTA, MUC7, TTLL9, TOX3, B4GALNT3, MOV10L1, RADIL, ARHGAP45, GALNT15, FANCA, CHIC2, FAM187A, ANXA2R, STEAP2, SLC43A1, POMC, DNAL4, TSHR, EGLN3, SLC18A3, AUH,
RASSF6, IGHV3-23, HOXD11, NCMAP, CYP4X1, CEMIP, TSPAN12, RWDD2A, CARMIL3, SLC2A12, NPAS4, ARHGAP36, TRAF3IP3, LRP1B, LHFPL3, PKD1L1, CRYGN, TRPV2, LRP2BP, ST6GALNAC5, CCDC102A, KIF2B, PRSS12, STC2, ZIC3,
FLJ25715, OR2AT4, PNMA3, YIPF7, ACTL8, SESTD1, TMEM51-AS1, SCARA3, PLSCR4, CCN6, STAB2, GABRA3, MSI2, SPRR4, OLFML2A, RUNDC3A, NEBL, H19, VN1R10P, RPS6KA5, GARIN2, TEX28, HAUS5, PRY2, VMO1,
SLC7A8, PPM1N, FLJ46365, ZNF20, REM1, WDR97, LOC100499484, DDO, ALDH3B2, FAM89A, KRT84, EPHB6, CD86, SYNE3, LOC100506242, CDH8, JMJD7-PLA2G4B, MMRN1, HASPIN, LIMCH1, ZNF827, USP51, CELF4, CCDC83, DHRS2,
CCDC42, PDE6G, HSD11B2
